# Light-Driven Rod Dark Adaptation GSE68470 1

Organism: Mus musculus
Source: Enrichr library RNAseq Automatic GEO Signatures Mouse
Set type: genes differentially expressed between conditions of a GEO RNA-seq study

Up-regulated or higher (250):
2900026A02Rik Acadm Ace Adamts3 Adcy1 Adnp Agbl5 Akap5 Alg12 Alg3 Alpk2 Amd-ps3 Ankrd33b Antxr2 Arhgap23 BB114814 BC034090 Bcl9l Bhlhe23 Bicra Cacna2d2 Cad Cbarp Cbfa2t3 Ccdc85c
Ccdc92 Ccdc97 Cdh4 Cdk5rap2 Cdv3-ps Celf3 Cers1 Chchd10 Chst1 Chst3 Cldn5 Col18a1 Col4a1 Col4a2 Col4a3 Cpne1 Cpt1a Csdc2 Csmd1 Cxcl14 D630045J12Rik Dand5 Dcst1 Dct Dennd2b
Desi1 Dgkg Dio2 Disp1 Dpf3 Dtx1 Duxbl1 Egfl7 Egr1 Ehd4 Eif4a-ps4 Eif4ebp2 Eif4g3 Endov Nbl1 Etv4 Etv5 Fam167b Fam219a Fam78a Fam89b Fbln1 Fgfr1 Fhl3 Fos
Fscn2 Fyb1 G6pc3 Gabbr2 Gabrr2 Gas6 Gldc Gm10108 Gm10241 Gm10356 Gm12435 Gm12715 Gm13453 Gm13835 Gm14288 Gm14494 Gm20458 Gm2423 GM29236 Gm38356 Gm44790 Gm45140 Gm5537 Gm5616 Gm8181
Gm9761 Gng4 Gpnmb Grina Guca1a H3c15 Hba-a1 Hba-a2 Hbb-bs Hbb-bt Hcls1 Hdac5 Hdac9 Hexa Hmga1 Hmgxb3 Hpcal1 Hr Hspb6 Hspg2 Ift70a2 Igfbp7 Igflr1 Inpp5e Iqsec3
Jmjd6 Kcnc3 Kcnk3 Kdm5c Klhl18 Klhl3 Klhl36 Lrig1 Lrp4 Lynx1 Mapt Mast1 Mdga1 Mdk Med12 Med13l Mfap4 Mideas Mt1 Mt2 Mtcl2 Mvb12b Myh7b Nab2 Neurl1a
Nfic Ngef Ngfr Nid2 Nkd2 Nos1 Nr1d1 Nup214 Nup93 Odc1 Olfm1 Olfml2a Optc Id3 Pabpc4 Pcdh1 Pcdhgb5 Pde10a Pde2a Pdzph1 Penk Phc2 Piezo1 Pitpnm2 Pld3
Polr2e Pom121 Ppargc1b Ppdpf Ppp1r10 Ppp2r2b Pprc1 Prr36 Psd Ptpn21 Ptprn Rasd2 Raver1 Rce1 Rd3 Rdh12 Rims2 Ripor1 Rnf208 Sag RP23-145I16.3 Rpl17-ps8 Rps6ka2 Rpsa-ps2 Rrp12
Scrt2 Sdhaf1 Sema6c Serpina3n Sgsm2 Sh2d2a Shank1 Shc3 Shisal1 Shroom2 Sipa1l3 Slc13a5 Slc24a4 Slc39a13 Slc6a17 Slc7a5 Slc7a8 Smyd5 Sod3 Sorl1 Spred3 Sptb Ssbp4 Stac2 Stxbp1
Sulf2 Tango6 Them6 Tmem59l Tnfsf12 Tns2 Tomm6 Tpbgl Tpt1-ps3 Trex1 Trp53 Trpc1 Uba52rt Ubap1l Ubqln4 Ubtd1 Ucp2 Usp2 Vegfa Vgf Wbp1l Wscd1 Ypel4 Ywhaq-ps3 Zswim8

Down-regulated or lower (250):
Dram2, Capn7, Psma3, Hycc2, Lrif1, Spred1, Zfp770, BC003331, Nr1d2, Rpl23a-ps3, Zmym5, Sh3bgrl, Rap1b, Arl8b, Purb, Idi1-ps1, Lin7a, Alox12e, Npat, Zfand6, Aqp4, Kif2a, Vstm2a, Ywhaq, Dzip3,
Sirt1, Zfp62, Eloc, Ppp4r3b, Gm12693, Strn3, Rab11a, Gtf2a2, Frmd3, Krt7, Gm44503, Zfp654, Rorb, Zmym2, Ube3a, Ube2d3, Bloc1s2-ps, Yme1l1, Krt14, Zfp748, Kpna3, AW549877, Top2b, Tmx1, Lztfl1,
Zfp994, G3bp2, Smc4, Ubxn7, Rb1, Hmgb1-ps2, Zfp874b, Gm14325, Zfp322a, Abcb7, Emp1, Nucks1, Pgk1-rs7, Zfp946, Xiap, Nhlh2, Ppp3r1, BC100530, Zfp160, Znrf2, Rock1, mt-Co3, Zbtb6, Fut9, Esco1,
Eif4a2, Ube2v2, Dsc2, Vps13a, Ormdl1, Rasa1, Hdgfl3, Phf6, Sub1, Gabrg2, Cul4b, Cdc50a, Zfp51, Gm14305, Arhgap5, Muc4, Pcna-ps2, Frmpd1, Gm10110, Manea, Usp14, Selenot, Anxa1, Mob4, Arl5a,
Pgm2l1, Mal, Asf1a, Thoc2, Rlim, Xpo1, Matr3, Septin7, Calb1, Ipo7, Eif1a, Smc6, Ube2w, Slc30a4, Cfl2, Zfp266, Krt4, Psmc6, Cops2, Fyttd1, Eid1, Mcts1, mt-Co2, Ube2g1, Dsp,
Marchf1, Vbp1, Zfp260, Zfp760, mt-Nd2, Lhfpl3, Rab6a, Fgf12, Rp1, GM10702, Zfp292, Zbtb33, 2610008E11Rik, Tmx4, Tmx3, Ccne2, Vps35, Rpl22l1, Galnt13, Cmpk1, Rnf11, 9930111J21Rik2, Cbx3, Pak3, Tmem47,
Naa50, Gm14411, Gpm6a, Bbs5, Cav2, Zfp960, Gm45062, Gm20716, Gmfb, Perp, Cnot6l, Zfp40, Zfp800, mt-Atp6, Cdc27, Ptges3, Ugp2, Rit2, Pkia, Eif1ax, Sar1b, Aasdhppt, Ppp1r3a, Itgb8, Tfrc,
Zfp518a, Scoc, Rora, mt-Atp8, Ccnh, Zdhhc2, Prpf40a, Srsf10, Zfp759, Wdr31, Arhgap12, Bzw1, Hsf2, Zfand5, Tcea1, Ifit1bl1, Zfp955a, Zfp68, Capza2, Micu3, Tmlhe, Dhx36, Ube2d2a, Ppp1cb, Pten,
Slc6a14, Mmd, ADSS, Zfp945, Gng5, Vma21, Zfp472, Zfp24, Ireb2, Hspa4l, Stag2, Rab18, Zfp712, Actr3-ps, U2surp, Rb1cc1, Usp9x, Fam199x, Ccdc82, Sumo1, Gm10053, Zfp1009, Cnot6, Ano3, Atl2,
mt-Nd4, Erlec1, Atrx, Cnot7, Tmtc3, Ppp1r42, Orc4, Zranb2, Gdf1, Bcap29, Uty, Rps27a-ps2, Zfp442, Gm10297, Trdn, Yipf4, Naa15, Zfp729b, Uba6, Gpr22, Irf7, Srsf3, Gpbp1, Dcun1d1, Kpna4

Study: GSE68470
